Organism: Homo sapiens
Source: Harmonizome dataset NIBR DRUG-seq U2OS MoA Box Gene Expression Profiles
Set type: drug perturbation
Association: gene-drug perturbation associations by differential expression of gene following drug perturbation
Measurement: gene expression by RNA-seq

Increased expression (5):
RRM2, STOML2, ARF1, LSM7, MT1X

Decreased expression (1):
- RPS11 (ribosomal protein S11)

Gene set: AE-89-KX47_0.01uM
Dose=0.01uM (Novartis)
